Determination Combinatorial Epithelial-To-Mesenchymal Rbm47 GSE75491 1
Homo sapiens, Enrichr library RNAseq Automatic GEO Signatures Human

Study: GSE75491
Set type: genes differentially expressed between conditions of a GEO RNA-seq study

Up-regulated or higher (250):
TCAF1, THBS1, HERC5, DIXDC1, BRCA1, JCAD, KNL1, TNC, CDCA5, CNTNAP4, GPSM2, WDHD1, TNFRSF13C, SUN1, GAD1, FRMD4B, POLR2A, CCP110, AC023283.1, TK1, KIRREL1, NUF2, OASL, IQGAP3, PLAT,
ARHGAP11B, TTC21B, TGFBI, HJURP, LMNB1, GRAMD1C, FAT4, NUSAP1, NPR2, PRR11, DEPDC1, SOX13, MRC2, GBP5, ANKRD20A19P, EMP2, SLC39A10, PSRC1, RBFOX2, FIGN, MDC1, CHSY1, CENPE, TACC3, FANCI,
NDC80, CYBRD1, EIF2AK4, ARHGAP11A, PNN, ID2, KIF23, KIFC1, APOL3, ERMP1, IGFBP6, ID3, TPX2, ZNF436, ESCO2, F3, DIAPH3, OLFML2B, RAD54L, IL1R1, ITPR2, PBK, PLPP3, EFEMP1, NFE2,
C4B_2, ADARB1, CENPH, SPP1, SPAG5, TTK, RPIA, EXO1, POGLUT3, AASS, CCNA2, ZC3HAV1, ATAD2, CDC7, CETN3, SACK1D, CEP85, PTPRG, MOXD1, MSRB3, KIF14, CDC20, BNIP2, STIL, TIAM1,
C1QTNF9B, MCM4, AKAP12, STARD9, CDKN3, TRIM38, ESPL1, RACGAP1, UACA, IL13RA1, MYO18A, P2RY6, TBC1D2B, KIF2C, AC093162.5, CDCA8, PALMD, GINS1, CKAP2L, CCDC88A, GPD2, KIF15, MKI67, TSC22D3, TENM3,
PLXND1, DEPDC1B, ASPM, PLAUR, MYBL2, SMC4, MIS18BP1, PYGL, ETS1, PMP22, TYMS, ADAM22, ZWINT, ARHGEF17, ARHGAP19, MAST2, CKAP2, PLEKHS1, GBP4, MSN, CPHL1P, CCNB1, TUBA1B, CDCA7, CD74,
SNAI1, CNN3, SACS, TRIP13, NCAPD2, P3H2, CDYL2, RYK, PGAP1, SLIT2, GBP2, PRICKLE2, CH17-472G23.4, CEP152, RAB31, PTTG1, CLSPN, EEIG2, CENPU, PRC1, HPSE, SMOX, FKBP14, AGT, COLGALT1,
AHRR, CDK1, CEP112, GRAMD2A, BIRC5, SYNE2, TMPO, DSE, TIMELESS, DAPK2, CKS1B, MATN2, FANCD2, RSAD2, HELLS, C4A, UBE2C, FGFR3, CIT, CKAP5, DTL, TBC1D1, ADGRA3, CCNF, ADCY3,
BRIP1, DAB2, COL13A1, AREG, ANPEP, SNX18P24, CXCR5, LIFR, SMARCA1, CDH3, TMPRSS11E, PGM2L1, FANCA, BUB1, ECT2, ASAP3, FAM120C, TICRR, BRD8, NCAPG, KIF4A, MCM3, RRM2, FZD4, LOXL2,
CENPF, KIF20A, KIF22, SEMA4C, MTURN, DLGAP5, TNFSF12-TNFSF13, MYLIP, CELSR2, ANLN, PGF, MICAL3, CHEK2, ABI2, KIF18B, UBE2S, PLK1, GPR161, CENPA, MEF2C, IL7R, HMGB2, TOP2A, AC013461.1, MAD2L1

Down-regulated or lower (250):
AARS1, ABHD2, ADAM9, ADAP1, ADGRG1, ADM2, AGR2, AHNAK2, AHR, ALCAM, ALG2, AMIGO2, ANXA4, ASAH1, ATL3, B3GNT5, BACH1, BBC3, BCAT1, BCL2L1, CAMK2N1, CAPZA2, CAT, CBX4, CCDC28A,
CCDC47, CCN3, CCPG1, CDC42SE2, CDC50B, CDH6, CDK2AP2, CDKN1A, CDKN2B, CEBPG, CERS6, CH507-42P11.8, CHAC1, CISD2, CLDN1, CLGN, CP, CPD, CPEB2, CREB3L2, CRELD2, CTH, CTSC, CTSS, CX3CL1,
CYP24A1, DDAH1, DDIT3, DERL2, DHRS9, DNAJB11, DNAJB9, DNAJC12, DNAJC3, EDEM1, EEIG1, EIF2AK3, ENPP5, EPB41L4B, ERLEC1, ERLIN2, ERN1, FAM3C, FAM3C2P, FBXO32, FCGBP, FN1, FOXA1, FRMD5, FTH1,
FTSJ1, FUCA1, GCLC, GDF15, GFPT1, GHITM, GOLM2, GPCPD1, GPD1L, GPR37, HERPUD1, HID1, HK2, HOOK1, HPGD, HSDL2, HSPA5, HSPA9, HYOU1, IDH1, IL36RN, INHBB, ITGB2, KATNBL1, KLF6,
KRT7, LAMA3, LAMC2, LCN2, LFNG, LGALS3, LMBRD2, LOC102724560, LONP1, LRRC8A, LURAP1L, MAEL, MAF, MAFF, MAGT1, MAK16, MAL2, MANF, MAP1B, MAP1LC3B, MAPK9, MIA2, MKNK2, MMP7, MRPS35,
MUC5B, MYC, NADK, NAMPT, NARS1, NAV2, NDRG1, NEU1, NFE2L1, NIPSNAP2, NUDT12, NUS1, ODR4, OSGIN2, OSTC, P2RX4, PACSIN2, PAFAH2, PCDHA10, PCK2, PDGFB, PDIA4, PERP, PIEZO1, PLCB1,
PORCN, PPP1R15A, PRDX3, PRSS23, PTGS2, PTP4A1, PTPRH, PYGB, RAB11FIP1, RAB27B, RAB5A, RASEF, RASSF9, RBM47, RDH10, RDH11, RHOQ, RIOK3, RMDN3, RNF145, RNF187, RP11-295K3.1, RP11-465B22.3, RTN4, S100A6,
S100P, SARAF, SARS1, SC5D, SCD, SDF2L1, SDR16C5, SEC23B, SEC61A1, SEL1L, SELENOS, SEMA3B, SEPHS2, SERINC1, SERP1, SESN2, SETD3, SGMS1, SH3BGRL2, SHB, SKAP2, SLAMF7, SLC30A7, SLC31A1, SLC33A1,
SLC35A2, SLC39A11, SLC3A2, SLC7A11, SLC7A5, SLC9D1, SLITRK6, SNTB1, SNX27, SNX4, SOX4, SPCS2, SPIRE1, SPTSSB, SQSTM1, SRD5A3, SSR3, ST6GALNAC1, STC2, SYK, SYVN1, TAF13, TBC1D3H, TC2N, TCEA1,
TES, TM9SF2, TM9SF3, TMED5, TMED7, TMEM106B, TMEM33, TMEM41B, TMEM45B, TMEM50B, TNFSF15, TOM1L1, TRAM1, TRIB3, UBE2Q2, UBL3, UGDH, UGGT1, UGP2, ULBP1, ULBP2, VAV2, VPS4B, XBP1, ZNF468
